# BA-59-QN98_0.1uM

Organism: Homo sapiens
Source: Harmonizome dataset NIBR DRUG-seq U2OS MoA Box Gene Expression Profiles
Set type: drug perturbation
Association: gene-drug perturbation associations by differential expression of gene following drug perturbation
Measurement: gene expression by RNA-seq

Dose=0.1uM, AX-024 targeting NCK1, NCK2 (Novartis, 56949412)

Increased expression (17):
- RPL36A-HNRNPH2 (RPL36A-HNRNPH2 readthrough)
- TIMM8B (translocase of inner mitochondrial membrane 8 homolog B)
- UBB (ubiquitin B)
- VAPA (VAMP associated protein A)
- RPS18 (ribosomal protein S18)
- C19orf33 (chromosome 19 open reading frame 33)
- NAA10 (N-alpha-acetyltransferase 10, NatA catalytic subunit)
- RPS28 (ribosomal protein S28)
- NDUFB9 (NADH:ubiquinone oxidoreductase subunit B9)
- ATP5F1E (ATP synthase F1 subunit epsilon)
- MRPL13 (mitochondrial ribosomal protein L13)
- MYL6 (myosin light chain 6)
- CSNK2B (casein kinase 2 beta)
- CDKN3 (cyclin dependent kinase inhibitor 3)
- BOLA2B (bolA family member 2B)
- TMSB4X (thymosin beta 4 X-linked)
- RPS15 (ribosomal protein S15)

Decreased expression (2):
- MTG2 (mitochondrial ribosome associated GTPase 2)
- MAT2A (methionine adenosyltransferase 2A)

Link: https://pubchem.ncbi.nlm.nih.gov/compound/56949412
